# BB-20-UU03_10uM

Organism: Homo sapiens
Source: Harmonizome dataset NIBR DRUG-seq U2OS MoA Box Gene Expression Profiles
Set type: drug perturbation
Association: gene-drug perturbation associations by differential expression of gene following drug perturbation
Measurement: gene expression by RNA-seq

Dose=10uM, Myxothiazol, cytochrome c reductase;Electron Transport Chain Inhibitors targeting UQCRC1 (Novartis, 10972974)

Increased expression (798):
GPX1 MDK PHLDA2 FTL CCDC85B HCFC1R1 SERPINE1 DCXR RPL28 GPX4 RPS19 CDPF1 TMSB10 OAZ1 RNASEH2C PPDPF SERF2 C19orf33 LY6E GAPDH LAGE3 FDXR LARP6 GPNMB UPP1
SELENOM RPS2 NENF MYL6 CST3 TP53I3 JUND BCL7C TSTD1 QPRT MZT2B APRT PRDX1 IFI27L2 CCN2 PLK3 RABAC1 SELENOW RPLP1 RRAS RNASE7 RHOB MZT2A GDF15 RPS15
MVD FAM89B PNPLA2 SCAND1 MYL9 PHPT1 S100A2 GUK1 GSTP1 SH3BGRL3 SERTAD1 TUBB2A SH3D19 MYL12A RPLP2 SPHK1 GPS2 HES6 DENND10 ISG15 SLC25A39 RPP21 MRPL13 FTH1 TIMP1
PGP KRTAP2-3 RPL18A POLR2L CNFN HLA-A TAF10 TK1 NAXE MICA DGAT1 UBB PTMS CLTB PGF FDFT1 EGFL7 ATOX1 SLC33A2 GRINA BDH1 BLVRB MCRIP1 MAGED2 SMIM29
AVPI1 TUBA4A MARCKSL1 FSCN1 C19orf12 C1orf122 SAC3D1 GAST C8orf82 METRN PRDX5 YDJC RPL29 SDC4 LMNA LCE1C MFGE8 CCT4 PDLIM7 NME4 BLOC1S1 NNMT IFI30 ECH1 INSL4
HSPB1 MKNK2 RPP25L NGFR CSRP1 TSPYL2 RPL8 SLC6A8 NME1-NME2 RRP9 C19orf81 LRPAP1 MIEN1 KRT34 RPS18 DDTL NME3 ACSS2 CAMK2N1 LCE1E PRAF2 ERG28 IL11 KRT81 MT1X
CREB5 NECTIN4 SLC30A3 PHLDA3 RPL15 PARD6G FASN SPTAN1 LMF2 NUPR1 TMEM160 HLA-B CDIP1 EEF1D TNFSF9 PQBP1 PIDD1 MAFF COTL1 SUGCT MED29 DNLZ AUP1 DYNLL2 IRAK1
VSTM1 MSX1 SQSTM1 GABARAP SRRT FRG2 ROMO1 SOWAHC YIF1B AKAP8L SLC25A21 DUSP12 GRN SF3B5 CLU PRDX2 ARID5A OST4 YIF1A SERP1 HAP1 HRNR RNF39 SYCE1L PRXL2B
BOLA2B PLXNB2 NINJ1 SH3BP4 S100A9 CHAMP1 ALKBH7 RPL36 HLA-C S100A6 GPAA1 RND1 SERPING1 LRATD1 AK1 DHCR7 DISP3 S100A13 UCP2 DUSP2 MARVELD1 TMEM141 HLA-E LCE1B TMEM158
FLNC ASL NDUFAF3 APLP1 CCND1 UBA52 SLC25A1 RTL8A KLF2 JPT1 CD320 ANTKMT MEA1 ROGDI NDUFA13 STARD10 SPANXB1 GPX3 TRIB3 COX8A NME2 OCEL1 TCTA TECR SCRN2
HELZ2 TSPAN17 MICOS13 PHGDH FBXW5 C5orf46 AKR1A1 TRNP1 RPL12 RPL35 IER3 GALK1 BBC3 SPRR2D POLD2 C11orf24 G0S2 CIAO2B RTL8C COMTD1 CLIC3 DPP7 TMEM120A BSG SESN2
CD81 ATP5IF1 PLPP5 ALDOC SIGMAR1 MFAP2 LRRC8A TAX1BP3 EMD NT5DC2 PTPRN TMEM147 LOC112694756 AGPAT2 SCO2 NDST2 RBCK1 KLC3 PTRH1 JOSD2 WIPF1 HEXIM1 SYNGR1 PAXX TYRO3
CYB5R3 C11orf68 NDRG1 SLC48A1 NDUFB7 GAMT GMPPB SOAT2 EI24 TRAF4 POP7 GALR2 SNRPD2 CDC42EP1 EXOC7 GADD45GIP1 MAFK RPS10 ORMDL2 MMAB ETV4 PNKD NEDD4L FAU OSBPL11
EIF4A3 NRIP3 RHOC FKBP2 ATP6V1F FAAP20 ERP29 IER2 TMEM54 CCL26 GNB2 TMEM205 FOSL1 POLD4 CKB RGS2 REXO2 C1QL1 PEBP1 DNPH1 BIK ZDHHC12 NCAPG NECAB3 KRT17
ETNK2 S100P MUC12 PCSK1N METTL26 TENT5C FUOM BAX FNDC4 IGFBP6 GSTT2 TAGLN2 NXF1 EIF3G ABHD14A MRPS25 IL32 SERINC2 CCDC142 SLC10A3 CYBC1 WDR45 RPS9 RPL14 COPRS
EFEMP2 NDUFA3 P4HTM APOBEC3C SACK1H HS6ST1 RFNG CHAC1 RPS17 CBX4 TMED1 HMOX2 PYCR1 CADM3 AURKAIP1 LSR NDUFB9 SLC52A2 ATP5F1D ZNF593 RPUSD3 ATP6V0B FLCN PCYT2 NUDT8
DPM3 LRP10 SNCG PPP1R14B OBSL1 FBXL15 ZCCHC24 FAM177A1 TBCB SLC25A4 CHPF BEX2 RPS6KA1 RPSA FLYWCH1 JDP2 AEBP1 ENO3 LY6K NXN C12orf57 FAHD2A TMEM134 KISS1 EVA1A
ISCU CYSRT1 POMGNT1 EHD1 RPS27 RALY EPHX1 COPZ2 SPANXA1 AMDHD2 PSCA FIS1 BAIAP2 PRMT2IP KIF19 LIN37 PFDN5 IER5 TSEN34 KRT6A MESP1 MAFA RBM38 FOLR2 ORAI1
SLC3A2 METTL27 TSC22D4 TOM1 SPRED3 CARHSP1 TMEM52 ATP5ME ARC DRAP1 MLF2 KIFC3 ABHD14A-ACY1 TUBA1A DGAT2 GSTK1 PITPNM1 TP53I13 VPS28 PRR7 SIRT2 VAT1 COX6B1 ZNF488 HRCT1
TUBA1B MIMS2 BTG2 GCAT GPSM1 LYPLA2 FOS IGF1R LPCAT3 BBS7 MIB2 PTK2 PDLIM4 IL21R RPS24 SPATA33 HPCAL1 TREX1 COX5B KLHL26 YPEL3 SERPINA1 WBP1 WFDC3 NAA38
FXYD5 LRRC75B LIN7B CYFIP2 SMTN CCDC107 METRNL FAM222A KANK3 G6PC3 DHCR24 HPCAL4 RPUSD2 DDIT4 INPP5D LMBR1 PADI4 CDKN1C EIF4EBP1 NUDT1 PSME2 ECM1 NDUFA2 RPL37A PLCB3
TLNRD1 C11orf96 IGFL2 ETHE1 PLEKHF1 FGFR3 UFSP1 SSR4 SLC2A4RG FAM185A MXD4 POU2F2 FIBCD1 PIGT ADAMTSL1 MYL6B PIM3 MMP23B SLC12A4 CLEC11A CRLF1 THAP7 BCL2L1 RPS4X OLFM1
SLC7A5 NQO1 RPS3 STOM OTULINL TNFRSF10B MPND SIPA1 KRT7 CHCHD7 NRBP1 BUD23 IFI6 MUC5AC RTL5 NAGK NOP56 TNS4 NPAS1 MRPL41 COG3 CBX7 LCN15 CCDC88B UBXN6
CHTF18 TRIM47 CSTA FAHD2B APEH PAG1 ACD NDUFB2 GSN TACR1 F2R SPAG4 UBL7 BHLHE40 CIB1 PRR13 SHISA5 COXFA4L3 BORCS6 RPL10L MSMO1 PLA2G15 TMEM91 RGS16 ARL4D
ZNF428 TNIK TMED3 GSDMD RHOF LGALS3BP POLE4 MAPK3 SLAMF9 ARSA NR1H2 TLCD1 DHRS11 SLC16A3 VWA5B2 TRAPPC1 RUNX2 BCL2L11 HAGHL TSKU BAIAP3 SEC14L2 ID4 DESI2 LIMD2
AKR7A2 GM2A SNRNP25 PRADC1 COX14 AIF1L FAM219A TBC1D10C ASPSCR1 TMEM219 PIKFYVE SOX9 FAM53C CD59 ARRB2 LKAAEAR1 ZNRD2 B3GAT3 MAP2K3 MDFIC RPL19 MGST3 FNIP1 LINC02762 PAFAH1B3
UBC DHDH DDIT3 TINAGL1 ZNF644 MAN2B1 NECTIN2 TMEM256 QDPR FBXO17 SLC2A3 IFI27L1 TMEM107 COX6A1 PCK2 CSRNP1 ETFB CDHR1 KIAA1755 ASPHD1 C1QTNF2 ADM WWOX P3H3 TNNI3
CHMP1A FAM120C SYTL3 ERGIC3 GRIN2C BAK1 RAMP2 HSPA1B MPDU1 SDC1 PPP1R35 COX4I1 TLR4 CD63 AKR1B1 TAGLN ATP13A2 XAGE1A PPP1R16A POLR2A BORCS8 CDC42EP4 CREB3L4 CHST2 IGSF8
NUDT22 NDUFB11 DAAM2 SULF2 BCKDK ID3 SMPD1 TOR2A AGTRAP YBX3 PPP1R3C GYS1 RINL INPP5J FADS2 INHBA HMOX1 RHOV RGS3 ATF3 CCDC24 RHEBL1 POP5 PCED1A SLC52A1
C22orf39 RGS4 LRATD2 CCNE1 SAA2 BRINP1 CISD3 NQO2 TESK1 TMEM223 PTGES2 LRWD1 EPHA2 ADA TRIM25 SLC22A15 POMGNT2 CCS HMG20B TNFRSF14 RCOR3 NKX3-1 HBEGF SCAMP3 DBI
ADRM1 JUP JSRP1 DLK2 CYSTM1 ABHD14B MPC2 RELL2 PPP1R15A UBL4A BRMS1L DPYSL4 PLA2G6 SSBP4 ATP8B2 SYTL1 SEMA7A CETN2 NBEAL1 FLAD1 FOXA2 HSPBAP1 NOSIP PNPO CARD9
CDC34 HSD17B8 NPTXR NDRG4 CYTH2 VASP TP53INP2 S100A4 CBARP NPPC BUB1B-PAK6 RAET1G DMWD RPS25 COMMD5 TPO POLR2I RBM11 CYGB NEURL2 CAMK1 CALB2 RNASEH2A

Decreased expression (926):
ID1, SKA2, PCLO, DTYMK, CDKN3, RAB32, RAD23A, TUBB, DHRS2, HSP90AB1, RUVBL1, IMPA2, TPM1, RPL22L1, GNB1L, MCM6, MELK, HSPA8, XPC, APEX1, PMEPA1, GATB, MRPL58, KTN1, CPNE1,
PPM1G, BABAM2, HADH, PSMD3, RAN, DENR, RBM3, POLA2, MAGED1, LSM14A, PPP1R10, CMSS1, SNRPA, ANP32B, SRSF5, NONO, SMG9, TMSB4X, SERBP1, RTCB, EIF4EBP2, GNB1, SHC1, MRPL37, XRCC6,
SNRPG, NPM1, SMC4, ARCN1, EFR3A, PFDN1, EIF2S1, DYNLT1, SERPINB6, HNRNPD, HNRNPC, CCT6A, EEFSEC, SF3B3, MCM3, DNAJC11, AP3D1, HDGF, PARD3, XPO1, CCNI, PIF1, MAB21L4, KPNB1, SRSF2,
GDI2, DNAJA3, UBE2E2, BIRC5, ACBD6, UBE2V2, CSDE1, POLR2J, RRM2, HNRNPA1, MTMR2, CDK14, ASXL1, UBE2E3, ACTR2, COX15, HNRNPK, SRSF3, ARMC7, NUCKS1, OLA1, LRR1, FAF1, XPNPEP3, MICOS10,
ARPIN-AP3S2, DNPEP, EIF4G2, CSE1L, RPL26L1, HSD17B4, UQCRFS1, CLNS1A, TCF12, LRRC37B, CNDP2, MCM7, TRA2B, EWSR1, MAP3K7, PPP1CC, ILF2, HAUS4, NCBP1, MORF4L1, DDX17, TSPAN3, PABPC4, CAV1, RHNO1,
SET, NOL10, RBM14-RBM4, COMMD7, MRPL20, SLC12A7, YWHAZ, MAPKAP1, NF2, BUB1B, CCT7, TCF25, LAMTOR1, CIRBP, HENMT1, DYNLL1, DEK, PTGES3, CALM2, GAS6, CCNB1, NFYC, SEPTIN2, AKT3, KIF4A,
SRP72, TARDBP, FARSB, PSMG2, CCT5, HMBS, DDX39A, VAPA, DHX15, NCAPD2, PSMD7, TIMM8B, GGA3, HEBP1, XRN2, PHF19, SLC30A9, PSMA1, ZCWPW1, URI1, LSM1, C15orf61, EDN2, AFG3L2, TIMMDC1,
MAP4, MRFAP1, FTO, HNRNPA2B1, ANP32A, SLC25A3, STOML2, SAP30L, WNT5B, DLGAP5, RNF187, HOXA7, SMIM19, MRPL14, PDLIM1, ZXDB, TPX2, CNOT7, MRPS27, CBY1, UBOX5, KHDRBS1, EXOSC7, FANCC, KPNA2,
CLPTM1L, FADD, UBE2D3, NAGLU, UBE2V1, IGBP1, MICU1, PGK1, KIF5B, MTHFD2, UACA, DDB2, EID1, XRCC5, TCP1, SNRPB, GUF1, C9orf85, VAMP3, CMTM8, TUBD1, TRIP13, MAP2K5, AURKA, SRSF9,
NFIB, WBP11, SRSF1, EIF6, IFT52, RAB34, CLTC, CENPH, PGRMC2, ARPC4-TTLL3, CAPN2, CPSF2, GEMIN6, SLC39A14, LONP2, FAM168B, RBMS3, DNAJC5, PRDX3, HERC2, PITPNB, WNT6, PTMA, RXYLT1, PPP6R2,
HDAC1, MTHFD1L, TAB2, EIF2S3, HSD17B11, USP39, SLC35B1, PHB2, CBX3, WDR59, PTPN14, PLEKHG3, LIMS1, KDELR1, C1orf198, PCNX4, ELAVL1, COG2, CHD4, SLC7A11, CNOT11, GPC6, FXR1, HNRNPDL, IARS2,
STK24, RHOBTB3, HINT2, TRMU, TMEM106B, UBE2G1, HEMK1, GPBP1, DUT, ATL3, TTL, MRPL45, DGCR8, DCTN2, FRMD5, TRIP12, NUP98, CKAP5, KIAA0319L, PEF1, UBE2D2, CCNY, PAICS, DNAJC1, JPT2,
SLC71A2, TTLL12, SRFBP1, CDC27, SNW1, CAB39, NRDC, BOD1, SSR3, RNF135, LEPROTL1, HIF1A, PLIN4, PSMB5, ANAPC7, THRAP3, TBC1D31, KRT75, INTS2, SRR, NCOA5, MAGEA1, QSER1, FBXO11, PKNOX1,
SDK1, NT5C2, RAD21, TBC1D5, TPR, MAGEA3, BNC2, CKS1B, EXT1, PIGM, PLCXD1, CCDC50, ALKBH3, TSG101, TMEM203, SPSB3, CLASP1, EIF3C, RTF2, INTS4, PSMA5, CS, ZC3H11A, CCDC25, PPIL1,
ITGAE, DUS2, ANXA10, DDX39B, GINS1, PBK, ZNF317, OSTC, CHURC1-FNTB, DGUOK, SMARCA4, STAMBP, ANXA5, EIF5, KAT14, ADNP, PGM1, MTHFD1, GNPAT, CPPED1, PIK3R3, WDR33, CCT3, ZWINT, RBFOX2,
RPL23, USP5, ZNF609, CCNA2, ADCK1, UBE2R2, TMEM126A, ERH, GTPBP3, PCNX1, ATG4B, MSI2, CLSTN1, TMED2, POLDIP2, POLR1E, DEPDC1, EIF4A2, MAGEA12, IPO9, GATAD2B, COX18, PTCD2, STAU2, COA5,
CHMP4B, LETMD1, ASPHD2, UGP2, NMNAT1, RHOA, PIGV, DCAF7, COMMD3-BMI1, BTF3L4, PCLAF, TIAM2, CSTF1, PTRHD1, ILF3, PRIMPOL, ERCC6L, TRIO, SMAP1, SPATS2, DERL2, MED24, SFT2D3, CTDSPL, COMMD3,
PTPRM, CCNB2, HPS4, RBM15B, RAB7A, XPO5, TAF12, RACGAP1, ZFP41, TKFC, PKIG, VPS54, NAP1L1, POLR1A, NSD2, RRP36, SNRNP48, NIPBL, WASHC5, TXNRD2, CENPF, IDE, NKAPD1, PFKP, DEPDC1B,
SERPINH1, PCYT1A, MAPK1, PARN, MCTS1, DGCR2, SNTB2, PTPRF, CAP1, EBNA1BP2, PTPN9, DCTN6, AAR2, PRC1, POMP, ARHGAP11A, ARFGEF2, CMC1, RMND1, MAGOHB, CAMK1D, DDX5, FSTL1, PRKDC, PRPF38A,
GLRX5, HIGD2A, COX7A2L, HMBOX1, ZNHIT3, UMAD1, BLOC1S6, CCT2, MATR3, LAPTM4B, ANXA2, SEC14L1, NEDD8, POLR3K, ERGIC2, TNS3, SUPT16H, DHRS13, ZFR, UBAP1, TBCD, CDCA4, FUT8, SCFD2, CDC42BPA,
STMP1, IREB2, HIGD1A, LRRC42, HSPD1, DTD1, DHX33, ZCCHC3, IFT22, RAB5A, NADK2, MTF2, DCBLD2, SP3, INPP4B, NIF3L1, ATRIP, CDC123, UFSP2, TBL1XR1, LSM5, APBB2, GMDS, DNAJC8, MCRS1,
TTF2, ZFHX4, VARS2, LIAS, WARS2, IDH3B, PSKH1, SND1, MRPL24, VDAC1, REXO4, VPS39, CYB5D2, MRPL16, SLC38A10, EIF3M, ATP5PB, THG1L, ACTR3, PRKAG1, ITGB3BP, RSRC1, SLC38A2, SLC39A1, R3HCC1L,
MESD, CFDP1, DCUN1D5, CHCHD3, AMZ2, GGPS1, MRPS5, PLK1, KCMF1, RNF103-CHMP3, ATXN10, HNRNPF, CAPZA1, NCKAP1, RBM6, TMEM187, IMMP1L, HS2ST1, LRRN1, MRPS9, HNRNPH3, SCGB1D1, DYSF, MED10, NR1D2,
BCAS3, SNRPC, SUPT20H, DNAJB12, DNAJC19, FBXO5, SLC39A9, STX16, ARIH2, CYB5A, CNIH1, EIF3L, SFXN1, STN1, SDF2L1, ZWILCH, DRG2, SSRP1, CNN3, PKP4, BMP4, NAPRT, DARS2, EIF2AK4, TIMM9,
PPA1, ASGR1, YME1L1, CPT2, UPF2, SFPQ, PSMA2, GID8, PCBP1, MRPL44, PALLD, LARP1, CDV3, CSTF2T, CPA4, SLC27A3, TBC1D7, ATP6V1E1, TPST2, DELE1, SLC9A8, MSRB2, SMAD4, RABGGTB, ATP5PF,
MROH6, UBE4B, PHF10, SHOC1, SEC11A, TOP2A, YWHAQ, SMIM7, SYNCRIP, SSR1, RBM28, EEF2KMT, PPHLN1, DNAJC9, SRSF4, VAC14, MRRF, HMGXB4, GABRB3, HDAC3, EEF1AKMT2, PRKD1, POLR2H, TRIM16, SRSF7,
ATP6V1A, KXD1, PDS5A, ERCC8, GOLPH3L, YWHAE, RAP1B, BUD31, LIX1L, PSMD14, MAGEA8, BRD2, GSTZ1, RBM10, THNSL2, KIF11, GMCL1, USP9X, BCKDHA, ABCE1, SNX6, PMS2, ASCC1, LARP4B, C1QBP,
WAC, PPARA, PTPN21, TELO2, COL8A1, DPH5, RAI1, GAR1, CPSF3, CDK5, PTPRG, COA4, OCIAD1, SNX17, KIF18B, HMGCL, KIF2C, MRPS6, RBM23, PSRC1, PHF14, FNBP4, MAU2, COG4, R3HDM1,
TMEM18, CENPO, PDE7A, RAP1GDS1, LCMT1, SETDB1, PNO1, GPC4, ELP2, CERK, PHF21A, STARD3NL, ATF6, RBM15, ANAPC13, TMX2, IPO5, PRKCA, RCC1, BRF2, NAA15, MRPS33, CLIP1, SF1, NSMCE1,
PIK3C2A, RFT1, PPP4R1, LRP12, TENM2, PRCC, TOMM7, AP3M1, EXOSC8, DPY30, CXorf38, PTCD3, SS18L2, MRPL57, UBE3C, SUN2, GSPT1, TCF7L1, ZCRB1, STRBP, LAYN, PBX3, RABEP1, SELENOK, CYFIP1,
FAM222B, C8orf58, PEAK1, PPP2CA, DYNC1I2, STT3B, RNF115, LAMTOR5, KCNN4, SCLT1, MRPS11, ZC3H15, ENTPD4, TRIP10, CWC15, ABCF2, ZW10, COMMD9, ASF1A, PTPRA, MED28, CSNK2A2, ACO1, PPP2R1B, HNRNPH1,
ARL6IP1, TAOK1, RBM27, SLAIN2, SNRNP200, ATG10, ERI3, ZNF446, HNRNPR, MYOM2, PAPOLA, TP53RK, NAA20, LINS1, ERMARD, EIF2S2, RAB8A, KPNA1, OVCA2, G3BP1, CYREN, SARNP, ERC2, TCF7L2, CANX,
INTS14, TRAPPC3, SPDL1, MSH5, FAM3C, FAABTP, SRP19, TMEM45A, OXA1L, TSEN15, PRPF4, PPP1R13L, HSPA9, ZNF584, GNAI3, MGME1, IL31RA, USP40, LIN52, SIK2, COMMD8, CEP76, TLK2, TFRC, NUDT18,
LBR, PBX1, ELAC2, YY1, C11orf58, PRIM1, TSPYL5, ALDH18A1, AAAS, PDHX, RAD51B, TBL2, PDE6D, ERLEC1, ZHX2, AGFG1, AZIN1, N4BP1, WDR70, SLC19A1, PLPP4, ARFGAP3, HOXA11, F11R, CNOT10,
MAP4K5, ST13, AVEN, SPG7, ARMC1, DDX24, SLC9D1, SZRD1, HAUS2, RPEL1, NDUFAB1, HDHD2, ST6GALNAC5, PRELID3B, BRD9, CHCHD5, MRPS10, RNMT, HACD3, TMED9, POLR1B, RWDD1, COPS4, CDC20, MTMR9,
UTRN, MED14, ASAP1, ZKSCAN5, ACAA2, SPIDR, ERC1, G3BP2, THUMPD3, UBE2K, SRD5A3, RUFY1, PABPC1, JAZF1, TTC1, CDCA7L, RPP14, RNF7, DENND1A, ST20-MTHFS, MLH1, ZNF599, GLRX3, AIMP2, ANP32E,
RSPRY1, UBE2N, SSU72, HP1BP3, ARHGAP35, CDKN1B, NLRP4, MRPS18B, ARPC5, TCAIM, ADH5, TRAM1, BNIP2, PHF23, STMN1, GLS2, BTBD1, NBAS, ATP9A, NCK2, MRPS23, CDCA8, MRPL33, HSD17B7, USP7,
UBR5

Link: https://pubchem.ncbi.nlm.nih.gov/compound/10972974
